Organism: Mus musculus
Source: Enrichr library RNAseq Automatic GEO Signatures Mouse
Set type: genes differentially expressed between conditions of a GEO RNA-seq study

Up-regulated or higher (250):
Abcb1b, Abi3bp, Ackr3, Acly, Adamtsl4, Adgra2, Agrn, Ahcyl, Alcam, Angptl4, Ank, Antxr1, Anxa6, Aplp2, Aqp1, Arrdc3, Arsj, Asb5, Avpi1, B3galnt1, Bahcc1, Btbd2, Btg1, Ca5b, Cacna1c,
Cacna1g, Calr, Cavin1, Cbr2, Ccl2, Ccl7, Ccn5, Ccng2, Cd109, Cd248, Cd24a, Cd34, Cdc16, Cebpd, Col11a1, Col12a1, Col6a3, Col7a1, Cp, Crlf1, Cspg4, Csrp2, Cstf2t, Ctsl, Ctxnd1,
Cx3cl1, Cxcl1, Cxcl5, Dclk1, Ddx52, Dhcr24, Dnm1, Dpy19l1, Efna1, Eid1, Eif4g3, Elovl6, Emb, Emc2, Emilin2, Eno1b, Epb41l3, Errfi1, Eya4, Ezh1, Fads1, Fam3c, Far1, Fas, Fbn1,
Fbxo2, Fdft1, Fdps, Fgf10, Fgf7, Fgfr1, Flt1, Fndc3a, Foxc1, Foxo3, Fstl1, Fth1, Ganab, Gjc1, Glipr2, Glis3, Glrx, Glul, Gpc4, Gpr153, Gpr176, Grem1, Gstm1, Gypc, H6pd,
Hk1, Hmgcr, Hmgcs1, Hoxa3, Hspa1b, Dap, Idi1, Ifitm2, Ifitm3, Igfbp2, Igfbp7, Igsf10, Il17rc, Il1rl1, Il6st, Impact, Itgb5, Itpr2, Itpripl2, Lcn2, Ldhb, Lgals3, Lipa, Loxl4, Lrp1,
Lrrk2, Ltbp2, Ly6a, Ly6c1, Mapk3, Masp1, Matn2, Mbtps1, Medag, Micall2, Mme, Mmp2, Pfn2, Mt2, Mtmr11, Mvd, Myo1b, Naaa, Nbr1, Nes, Nfatc4, Nfkb1, Nfkbia, Nqo1, Nrn1,
Nsd1, Nsdhl, Nsg1, Ntn1, Ntrk3, Ogn, P3h3, P4ha3, Pam, Parvb, Pax8, Pcdh19, Pcdhgc3, Pcx, Pde1a, Pdgfrb, Pdgfrl, Pdlim1, Pdp1, Pear1, Perp, Pimreg, Plcd1, Plekha2, Plpp3,
Ccn3, Ppbp, Prkca, Pkd2, Pros1, Prrx1, Prrx2, Psd3, Ptn, Rbpj, Rbpj-ps3, Rcan1, Rfk, Rictor, Ripk2, Rnf145, Rnf150, Rps13-ps1, Rspo2, S100a4, S1pr1, S1pr3, Saa3, Sash1, Scd2,
Septin5, Serinc3, Sesn1, Sesn3, Sgk1, Sh3pxd2a, Sh3pxd2b, Six1, Slc11a2, Slc12a2, Slc1a3, Slc20a1, Slc38a4, Slc39a14, Slc7a2, Slco3a1, Slco4a1, Snai2, Sned1, Acat2, Sod3, Sorcs2, Spcs3, Styk1, Syt11,
Sytl2, Tbc1d10a, Tbl1xr1, Tbx15, Tcaf1, Tgfbi, Thra, Timp2, Tlr2, Tnfaip2, Tns2, Tpm3-rs7, Trib2, Trps1, Ttyh3, Twist2, Ucp2, Vwa5a, Wasf3, Wipf1, Zbtb38, Zc3h12a, Zfhx4, Zfp618, Zic1

Down-regulated or lower (250):
Abcg2 Actr3 Adcyap1r1 Afdn Ahcy Ahcyl1 Aif1l AIM1 Ajuba Ammecr1 Ankrd44 Anxa3 Arhgdib Arl4c Atf6 Atp1a1 Axl Baiap2l1 Baz1a Bend4 Bhlhe40 Bicc1 Bmper Bysl Bzw1
Cacnb3 Capn2 Cav1 Ccn1 Ccn2 Ccn4 Ccnd2 Ccng1 Cd151 Cd2ap Cdc42bpa Cdc42ep1 Cdh2 Cdv3 Chd9 Cobll1 Col1a1 Col4a1 Col4a2 Colec12 Coro1c Creg1 Crim1 Crip2 Ctnna1
Cxadr Cxcl12 Cyba Cyp1b1 Ddah1 Ddx3y Degs1 Dipk2a Disp1 Dusp4 Edn1 Efna5 Efnb1 Efnb2 Enc1 Enpp4 Eogt Epha2 Etv4 Ezr F11r Fabp5 Fam107b Fam168b Fam234a
Fbln2 Fgf2 Filip1l Flnc Flt4 Fmr1 Fn1 Frrs1 Fscn1 Fzd6 Garre1 Gas6 Gask1b Gata6 Get1 Gnptab Gpr39 Grb10 Heg1 Hmgn2 Hmgn5 Hspa8 Hspa9 Hspd1 Ifi30
Igfbp4 Inppl1 Irs2 Isyna1 Jade1 Jup Kcnab1 Kif26b Klhl22 Kpna1 Kpna2 Lama5 Laptm4b Lgals9 Lmnb1 Loxl2 Lrrfip1 Maf Magi3 Map1b Lpcat4 Mdfic Met Mical2 Msh6
Msln mt-Nd3 Mtss1 Myo1d Myrf Nav1 Ncam1 Ncoa4 Nectin2 Nedd4l Nherf1 Nhsl1 Nid1 Nmt2 Nod1 Nol4l Nptxr Nrp2 Nucleolin Odc1 Pag1 Pawr Pbx1 Pcdh7 Pde3b
Pdgfb Pdpn Pdzrn3 Pea15a Peg3 Pfkfb3 Phgdh Pip4k2a Plekhb2 Plekhg3 Plod2 Plpp2 Plscr2 Ppfibp1 Ppp2r5a Prkar2a Procr Prss23 Psrc1 Pstpip1 Ptgis Ptgs1 Pvr Tns1 Rab6b
Rap2a Rbpms Renbp Rflnb Rnf128 Rnf213 Rpl29 Rplp0 Rps13 Rps15a Rps3a1 Rps6ka1 Rras2 Scarb2 Sema3e Sfrp1 Sft2d2 Sh3bp4 Sh3bp5 Sh3tc2 Shroom2 Shroom3 Sik1 Slc1a5 Slc39a10
Slc7a1 Slit3 Snx10 Snx24 Snx8 Xdh Sox12 Specc1 St3gal1 Steap1 Stk17b Stk39 Ston1 Stxbp2 Tagln Tatdn2 Tbl1x Tead1 Tenm3 Tfdp2 Tfeb Tfrc Timm8a1 Timp3 Tjp2
Tm4sf1 Tmem151a Tmem63a Tmem98 Tnfrsf21 Tomm70a Tor1aip2 Lcp1 Tpm1 Tpm3 Tpst2 Trp53bp2 Tubb6 Tulp4 Vav2 Vcam1 Vdac2 Wls Wnt11 Wsb2 Wt1 Wwc1 Zeb2 Zfand3 Zyx

Gene set: Boosting Atm Extends Progeria GSE109280 1
Study: GSE109280
